Organism: Rattus norvegicus
Source: Enrichr library DrugMatrix
Set type: genes differentially expressed in rat or human cells and tissues after a compound
Resource: https://ntp.niehs.nih.gov/drugmatrix/

Up-regulated or higher (296):
Abcb11, Abcb6, Abcc2, Abcc3, Acaa1b, Acadl, Acadvl, Acly, Acox1, Acsl4, Acsm2, Acta1, Acy1, Adh1c, Adi1, Afg3l2, Ahcy, Akr1a1, Akr1c14, Akr1d1, Akr7a3, Alas1, Alas2, Alcam, Aox1,
Ap2m1, Apcs, Apoc1, Arap1, Atp1b1, Atp5mc1, Atp5pb, Atp5po, Babam2, Bola1, C18h18orf32, C1qbp, Calm2, Cavin3, Cbs, Ccdc47, Cd14, Cdv3l1, Cept1, CES5, Cfl1, Chordc1, Clk4, Cltc, Clu,
Cmbl, Commd6, Cops4, Coq3, Cox14, Cox19, Cox5a, Cox6a2, Cox8b, Cpt2, Creg1, Cryab, Csde1, Cyb5a, Cyb5b, Cyp2c6, Cyp3a23-3a1, Cyp51, Dcxr, Dgat2, Diaph1, Dlat, Dnajc15, Dram2, Eif4a1,
Eif5, Enpep, Ephx1, Erlin1, Fads1, Fam98a, Fem1b, Fmo5, Ftcd, Furin, Gadd45a, Gars1, Gc, Gck, Gckr, Gclc, Gclm, Gda, Ggh, Glyatl2, Gnpnat1, Gpx2, Grpel1, Gsr, Gsta2,
Gstm1, Gsta3, Gstp1, Gstt3, Haao, Hmgcr, Hnrnpm, Hrg, Hsd17b6, Hspa8, Hspb6, Hspb8, Hspe1, Htra1, Hypk, Icam1, Immt, Insig2, Irak1, Itpa, Jade1, Kdelr2, Kgd4, Lamp1, Lamtor1, Ldhb,
LOC100125365, LOC120101643, LOC690109, Macroh2a1, Manba, Marchf6, Mavs, Mdh2, Me1, Mif, Mogs, Mpst, Mrpl18, Msmo1, Mtarc1, Mvd, Mvk, Myh9, Myl3, Ncln, Ndufa5, Ndufb10, Ndufb11, Ndufb8, Nedd8,
Nfe2l2, Nipsnap1, Npc2, Nploc4, Nqo1, Nsdhl, Nudt7, Ola1, Orm1, Osbpl9, Osgin1, Papss2, Pemt, Pfdn1, Pgam1, Pgk1, Pgrmc1, Pigr, Pitpnb, Plbd2, Plcg1, Plk2, Pmvk, Pon1, Pop5,
Ppa1, Prdx1, Prdx2, Prodh1, Prps1, Psma4, Psma5, Psma6, Psmb3, Psmb7, Psmc1, Psmc2, Psmc4, Psmd11, Psmd12, Psmd2, Psmd3, Psmd4, Psmd5, Psmd6, Psmd9, Psme1, Psme4, Ptpn21, Rab11a,
Rab5if, Rack1, Rad23b, Ran, Rbp1, Rdh11, Reep6, Rex1bd, Rexo2, RGD1561181, RGD1564906, RGD1565157, Rheb, Rnf10, Rpl10, Rpl32, Rps10, Rps19, Rps3a, Rps6, S100a16, Sc5d, Sdf2l1, Sec31a, Selenow,
Serpina10, Sh3bgr, Shmt2, Slc10a1, Slc22a1, Slc22a18, Slc25a3, Slc25a4, Slc26a8, Slc38a3, Slc39a4, Slc4a2, Sln, Smpd1, Sod1, Sod2, Sparc, Sparcl1, Spcs3, Spp2, Srd5a1, Srm, Stbd1, Stt3b, Sub1,
Sult1e1, Sult2a1, Tbce, Tcp1, Tent2, Tgfbr1, Timm10, Timm13, Timm8a1, Tmed7, Tmed9, Tmem14c, Tmem256, Tmem41a, Tmem97, Tnni3, Tor1aip1, Tpt1, Tsku, Tst, Ttn, Tuba1b, Tubb4b, Tubb5, Txn1,
Ubl3, Ubqln1, Ubr4, Ugdh, UGT1A6, Ugt2b15, Uqcc2, Urah, Usp14, Usp3, Usp5, Vdac2, Vdac3, Vegfa, Vtn, Wbp2, Xylb, Zfp36, Zfp36l1, Znrf1

Down-regulated or lower (304):
Nr1h3 Puf60 Cyp2c22 Slc27a2 Prdx4 Tmem176a Rnf130 Depp1 Amacr Khk Pfkfb1 Selenop Park7 SULT1C1 Smagp Ube2b Anapc11 Atp5mc3 Cyp3a18 Serping1 Iah1 Grhpr Rpsa Ldhal1 Sephs2
Lipc Serpina3m Echs1 C4bpa Abhd2 Gabarap Fabp1 Pah Mrpl42 Avpr1a Lcat Gnmt Sds Ssx2ip Sdhb Sdc2 Pttg1ip Trap1 Ccl6 Mrps5 Sert1 Gdi2 Abat Mgat4b Sec23b
Pgap6 Fads2 Nt5e Pc Pfdn5 Csad Tmem183a Pts Cyp1a2 Rps20 Rab17 Dnpep Tacr1 Fgb Mrps33 Oas1k Ang Msrb1 Cyp7a1 Rcl1 C5h1orf50 Tat Stac3 Tm4sf4 Ssr2
Asic3 Cyp2c11 Cdc50a Bsg Hp Vmp1 Scp2 Dus1l Ei24 Rida Use1 Mrpl30 LOC100910973 Irf7 Cd302 Fahd2a RGD1565889 Sdf4 Trappc5 Lypla2 F10 Snw1 Inmt Rdm1 LOC679725
Apoa5 P4hb Cth Amfr Cpq Isoc2b Acat1 Fkbp11 Ephx2 Clec4f Mpc1 Cyp2e1 Alb Ppdpf Lhpp Slc22a7 RT1-DMb Abi1 Bri3 Cops9 Rnls Apoa1 Nrep Slc38a4 Tyrobp
Serpind1 Klf9 Tspan12 Serp1 Tram1 Popdc2 Sec22b Lamtor2 Ppp1r3c Tmbim6 Tsc22d1 Pxmp4 RT1-Da Cisd1 Emc3 Rbis Wfdc2 Ca3 Serpina3c Cycs Lamp2 Tagln2 Cyp2a2 C4bpb Plg
Rarres2 Gk Serpina3n Sypl1 Pck1 Mag Cp Mgst1 Acsl1 Swi5 Echdc2 Hacl1 Macrod1 St3gal6 Rpl6 Abcc6 Fetub Glul Dpys Egfr Wbp1l Cnot8 Hsd17b10 Ltap1 Vkorc1
Rpl23 C1qa Mcee Lrp1 Rdh16 A2m Comt Ttc13 G6pc1 C9 Dmgdh Mrpl43 Cib1 Ces1c Cela1 Chmp5 Mrfap1 Csrp1 Lamtor4 Fabp7 Zfand6 Churc1 Nipsnap3a Atp6v0b Dexi
Cpt1a Apoa2 C2 Cpb2 Otc Crym Ypel3 Ldhd Aldh3a2 Nit2 Asgr2 Stard10 Guk1 Aadac Serf2 Mrpl27 Tmem205 Ndufs7 Cxcl12 Klkb1 Mtarc2 Pecr Reln Adtrp Tmem147
Itih3 Rnaset2 Atp5f1a Enpp2 Pklr Baat Bckdhb Etfb Ndufa3 Dars1 Cfi Fmo1 Gbe1 Plekhb1 Slc19a2 Cdo1 Pacc1 Mrps16 Lias Psmb10 Kcna2 Herpud1 Dio1 Crem Nlgn2
Auh Mst1 Rbbp7 Rpl10a Eef1b2 Hsd17b2 Hoga1 Crot Cul3 Itih4 Usp18 Ndufb5 Isca2 Acads Azgp1 Slc66a2 Pxmp2 Hadh Psme2 Hspa5 Nme2 Ccs Napa Aif1 Nupr1
Pigu Hao2 Fcna Cd74 Glod5 Cox7a2l Hmgn1 Mgmt Retreg1 Oaf Upb1 Fbxo9 Ctsh C1qb Rnase4 Acox2 Plac8 Rab29 Cfap20 Yipf1 Slco2b1 Decr1 Rpl39 Gadd45gip1 Ube2l6
Acadm Cib2 Smim14 Slco1a1

Gene set: Lorazepam-2000 mg/kg in CMC-Rat-Liver-1d
